Organism: Homo sapiens
Source: Enrichr library L1000 Kinase and GPCR Perturbations
Set type: genes differentially expressed after knockdown, knockout, mutation or overexpression of the named gene
Resource: https://clue.io/

Up-regulated or higher (300):
ACHE, ACR, ADAM3A, ADAMTS8, ADARB2, ADRA1A, ADRA1B, ADRA1D, ADRB1, AGAP2, ALS2CL, AMN, ANKRD53, ANP32CP, APC2, APOL5, ASIC4, ASIP, ATP4A, ATP8B3, ATXN3L, ATXN7L1, AVIL, AVPR2, BAZ2A,
BOK, BRD7P3, BRF1, BRSK2, BTBD7, BTF3P11, BUD31, C19orf73, C22orf31, C2orf72, CA5A, CABP2, CACNA1B, CACNA1E, CACNA1G, CADM3, CAPN10, CBARP, CCAR2, CCDC57, CCDC70, CCT8L2, CCZ1, CDH20, CDK13,
CDKL5, CDKN2A-AS1, CDKN2D, CDON, CHRNA4, CHRNB2, CNGB1, COQ6, COX6B1, CPLX2, CPNE6, CRACDL, CROCCP3, CRTC1, CTDSP1, CYP2A7P1, CYP2W1, DKFZP434A062, DLGAP1, DMRT1, DOC2B, DOT1L, DRD3, DRP2, DTX2,
DUOX1, DUX1, DUX4L8, EFNA2, ELL, ELOA2, ENTPD5, EPO, ERICH1, ESRRB, ETV2, ETV3, EXD3, EXOC6B, EXTL1, F11, FAM149B1, FAM182B, FAS, FBXO24, FGF23, FGF8, FN3K, FNDC8, FOXB1,
FOXD3, FOXL1, FOXN1, FSCN2, GAPDH, GBX2, GEMIN7, GJC2, GLRA1, GNG3, GNRH2, GPR25, GPR37L1, GRIA4, GRIK4, GRIN1, GRIN2D, GRK1, GRM1, GRTP1, GTPBP1, H2BC11, H3-4, H4C13, H4C7,
HAO2, HCRT, HCRTR1, HES2, HLA-DOA, HMX1, HNF1A, HNF4A, HOXA6, HP, HRH2, HRH3, HS3ST3B1, HS6ST1, HTR5A, HTR7, IFT54, IGFALS, IGHV5-78, IL18BP, INSRR, IQSEC2, ITFG2, JAK3, JPH2,
JPH3, KCND1, KCNH1, KCNV2, KDM8, KIF1C, KIR2DL1, KIR2DL3, KLK15, KMT2D, KREMEN2, KRT3, KRT35, KSR1, L3MBTL1, LHCGR, LHX5, LOC400084, LRCH4, LRIT1, LTB4R2, LY6G6E, MAGEC3, MAP3K10, MASP1,
MEF2D, MGAT3, MINK1, MKRN7P, MOS, MPIG6B, MROH7, MT1X, MTHFR, MTRF1, MTSS2, MUC3A, MUC6, MVK, NCR1, NECTIN1, NEU3, NEUROG3, NKX2-8, NLGN3, NOVA2, NPPA, NTN3, NYX, OPRD1,
OPRL1, OR2H1, OR7C1, PAX3, PCDHA3, PCDHA6, PCDHB17P, PCDHGC3, PDIA2, PDX1, PDZD7, PGK2, PITX3, PIWIL1, PKNOX1, PLCH2, PNMA3, POFUT2, POU3F1, POU4F3, PPARA, PPIA, PPIL6, PPP4R4, PRDM12,
PRKCG, PRM2, PSMG2, PSORS1C1, PSPN, PTPN21, PYY, RAB6A, RALB, RBMXL2, RIN1, RND2, RNPEPL1, ROM1, RPL24, RPL36A, RPS12, RPS15A, RPS19, RPS28, RPS3, RPS3A, RPS9, RS1, RXFP3,
S1PR2, S1PR5, SCN7A, SEMA3D, SGSM3, SIGLEC8, SLC18A3, SLC22A7, SLC5A2, SMG7-AS1, SOX14, SOX15, SOX30, SP3P, SPATA1, SPATA31C2, SSTR5, STOML1, TAS2R10, TCL6, TEF, THAP3, TLE6, TLX2, TMEM59L,
TMEM94, TNK1, TNNI3K, TONSL, TPT1P8, TRBC2, TRBV10-2, TREH, TRIM17, TSKS, TSSK2, TTC22, TTC38, UCP3, VENTXP1, VIPR2, ZBTB7C, ZFP64, ZFTRAF1, ZNF41, ZNF646, ZNF771, ZNF835, ZSWIM8, ZZEF1

Down-regulated or lower (300):
ABCF2, ADAM20, ADAM5, ADAMTS9, ADGRV1, AFF2, AKAP5, AKIRIN2-AS1, ALDOA, AMBN, AMELY, AMOT, AOC2, ARR3, ASCL3, ATG10, ATRX, B3GALT1, BAIAP2L2, BEND5, BTBD18, BTNL2, C1orf159, C22orf46P, CABP5,
CACNG5, CASP10, CBL, CCDC30, CCR4, CCR8, CD40LG, CD6, CEP85, CFAP74, CMKLR2, CNGB3, CNR2, CNTNAP3B, COX10, CRX, CT55, CYP7B1, DCAF1, DCAF16, DCLK2, DCTN1, DDI2, DDX28, DIAPH2-AS1,
DIO3, DKFZP434C153, DLC1, DLX4, DMC1, DMP1, EDA, EEF1D, EFNA5, EIF3E, EMC1, EPM2A, ERC2-IT1, ERCC4, EXOSC2, FAM114A2, FAM163A, FAM204A, FAM66D, FCRL2, FLJ11292, FLJ20712, FLJ21369, FLT1, FMO6P,
FOXK2, FOXN3-AS2, FRAS1, FUBP1, GABRG3, GAD2, GARNL3, GDAP2, GJA9, GNAT2, GNRHR, GPATCH3, GPATCH4, GPN2, GPR107, GPR31, GPR75, GRIN2B, GRM3, GRN, GUCY1A2, H2BC15, HAUS5, HCG4B, HNRNPA3P1,
HNRNPR, HOXC11, HOXD9, HTR1E, HTR1F, HUNK, HYAL4, IFNA10, IFNA16, IFNA7, IGHG1, IKZF2, IL10, IL21, IL25, IL37, INE1, ITGB3, KCNA2, KCNH6, KCNJ14, KHDRBS2, KIAA0319, KLHL29, KRT12,
KRT32, KRT37, KRT83, KRTAP2-4, LCOR, LINC00474, LINC00574, LINC00652, LOC100093698, LOC100128640, LOC100131298, LOC100505960, LOC100507164, LOC644450, LOC647070, LRRC37BP1, MAN1A2, MAP7D3, MAS1, MCM3, MGAT5, MIR600HG, MKRN2, MMP20, MORC1,
MT4, MTMR7, MTNR1A, MTOR, MYF5, MYO7B, NAG18, NFE2L2, NHLH1, NIPAL3, NKIRAS2, NMBR, NOS1AP, NOX3, NPLOC4, NPVF, NPY2R, NR2C2, ODAD2, OLAH, OPN1SW, OPRM1, OR10H2, OR10H3, OR1D2,
OR1E1, OR1F1, OR2F2, OR2J2, OR2S2, OR52A1, OR6A2, OR7C2, PAPPA2, PBOV1, PCDHB1, PCDHGB5, PCLO, PCNX1, PGS1, PHC3, PIK3CG, PIK3R4, PKDREJ, PLEKHM2, PLSCR2, PMFBP1, PNLIPRP1, POLR3F, PPBPP2,
PREX2, PRKACA, PRSS1, PSG1, PSG11, QPCTL, QTMAN, RAD54L2, RBM15B, RBMY2FP, RENBP, RFX3, RGSL1, RNF185, RPL10, RPL19, RPL35A, RPL6, RPL7, RPS4X, SAG, SCIN, SDHB, SENP3, SENP5,
SIM1, SLC16A10, SLC18A1, SLC19A4P, SLC25A13, SLC25A30, SLC25A5, SLC5A7, SLC66A3, SLC6A2, SMIM2, SNTB2, SNX29, SOCS7, SOS2, SP2, SPIN2A, SPN, STAT5B, SYN3, TACR3, TAF4B, TAS2R13, TAS2R14, TAS2R16,
TAS2R3, TAS2R4, TAS2R7, TBC1D1, TBC1D2B, TCP10L, TDRKH, TEX261, TEX41, TFDP3, TIMP1, TLL2, TMCO1, TOP3A, TRAIP, TRHR, TRIM10, TRIP11, TSR2, TTC4, TUBB, ULK4, UMPS, URB1, USB1,
USP2, USP22, VPS50, WDR4, WRNIP1, XIAP, XIST, ZBTB40, ZC3H7B, ZFYVE9, ZIC4, ZKSCAN8, ZNF132, ZNF133, ZNF154, ZNF157, ZNF174, ZNF280B, ZNF324, ZNF471, ZNF507, ZNF695, ZNF8, ZSCAN5A, ZSWIM1

Gene list: STK24 knockdown 96h PC3
